Set: Spectinomycin
Species: Homo sapiens
Database: Enrichr library LINCS L1000 Chem Pert Consensus Sigs
Set type: genes differentially expressed after treatment with a drug or compound
Resource: https://maayanlab.cloud/sigcom-lincs/#/Download

Up-regulated or higher (245):
ABAT, ABCA1, ABCG2, ACTG2, ADGRL3, AHI1, AHSP, AIF1, AIFM1, AIMP2, AKAP11, ALDH18A1, AMMECR1, AMPD2, ANXA3, ANXA6, AP2M1, AQP8, ARG1, ARHGDIB, ARL4A, ARPC5L, ATP6V1G1, AURKA, AUTS2,
BAG5, BAZ1A, BCLAF1, BEX1, BEX4, BPI, CA2, CACNA1A, CACNA1D, CADM1, CANT1, CAPZB, CAST, CCL2, CCL5, CCL8, CCNL2, CCT5, CD1E, CD200, CD34, CDA, CDCA4, CDS1, CEACAM1,
CEACAM8, CETN2, CHODL, CIAPIN1, CLC, CLEC11A, COBLL1, COG4, COPB2, CORO1A, CRISP3, CSF2RB, CSRP1, CTPS1, CTSS, CWH43, CX3CL1, CXCL10, CXCL9, DACH1, DAZAP2, DCLK1, DCPH1, DIRAS3, DLC1,
DLST, EAPP, EDF1, EFHC1, EIF1AY, EIF4A1, EPHA4, ERBB4, ERG, ESR1, ETF1, EZR, F13A1, FAM120A, FBP1, FCER1A, FOXG1, FRZB, GABPB1, GALNT7, GANAB, GCH1, GHITM, GNB1, GPAA1,
GPM6A, GPM6B, GTPBP4, GUCY1A1, HERC6, HIPK1, HMBS, HOXB7, HPGD, HUWE1, ID4, IFI27, IFI44L, IFIT1, IFRD2, IL10RA, IL13RA2, IL4R, ISG15, ISL1, ITGAE, ITGAM, KDM5D, KIAA0753, LAGE3,
LAIR1, LAPTM4B, LMO3, LRBA, LRRN3, LST1, LTF, MAOB, MCM3, MCM6, ME2, MED27, MERTK, MGP, MICAL2, MMP9, MPP1, MPPED2, MRPL42, MRPS2, MS4A6A, MX1, NACC2, NCF4, NCOA2,
NDN, NELL2, NETO2, NFKBIA, NRCAM, NSG1, OAS2, PAN2, PAWR, PBX1, PCDH9, PCOLCE2, PDAP1, PDCD6, PDZD2, PER3, PFAS, PHLPP1, PITRM1, PNN, POLE2, POLE3, PPP2R5E, PPP3CA, PRDX2,
PSMA6, PSMD11, PSMD2, PSTPIP2, PTPRN2, PUF60, PWP1, PXMP4, RAD23B, RBBP8, RBP1, RCAN1, REC8, RELB, RFC5, RGS17, RIPK2, RNASE2, RNF128, RNF138, RNF14, RPL10, RPP38, RPS4Y1, RUVBL1,
RUVBL2, SALL2, SCO2, SEC16A, SFRP1, SHB, SLC22A4, SLC25A14, SLC4A4, SOCS6, SORL1, SPEN, SPINT2, SRSF1, SRSF5, STK10, STUB1, STXBP2, SUB1, SUV39H1, SYCP2, TAGLN2, TARP, TBCD, TCF7L2,
TENT5A, TFPI2, TLE4, TMOD1, TNIK, TREM1, TRIM14, TSPAN13, TSPYL5, TXN, UNC13B, USP11, VPS28, VWA5A, WDR73, WWP2, XRCC6, ZDHHC11, ZNF516, ZWINT

Down-regulated or lower (248):
ACSL4, ADA, ADM, AHNAK2, AKR1B1, AKR1C3, ALB, ALCAM, ALDOC, ANPEP, AP3S1, AQP3, ARID5B, ARMCX3, ARMCX6, ASPN, ATF3, BAG3, BASP1, BIK, BIRC2, BIRC3, BNIP3L, BPIFA1, BTG1,
C1GALT1, C3, CAMK2N1, CAPG, CASP7, CCDC88A, CCL20, CCNB1, CCNG1, CD55, CD9, CDC25B, CDKN1A, CDKN1C, CDR2L, CEMIP, CERS6, CFB, CFTR, CHI3L2, CKMT2, CLCA2, CLCN4, CLDN10, CLEC2B,
CLIC4, COL6A3, COLEC12, COQ8A, CRYAB, CSTA, CTBS, CTNND1, CTSK, CXCL1, CXCL8, CYP1B1, CYP51A1, DCN, DDIT4, DEFB1, DIPK1A, DMBT1, DNAJB2, DNAJB4, DSP, DUOX2, DUSP10, EIF1B, EMX2,
ENO2, ENO3, FABP3, FABP4, FABP5, FADS1, FADS2, FAP, FDPS, FDXR, FGB, FGFR4, FGG, FN1, FNTA, FOXO4, FSTL1, FTH1, FZD2, GABARAPL1, GADD45B, GAS1, GDF15, GLCE, GLRX,
GMDS, GPNMB, GPR137B, GPRC5A, HBB, HK2, HLA-DOB, HLA-DQA1, HMG20B, HMOX1, HSD17B7, HSPA2, HSPA8, HTRA1, IDO1, IFITM1, IFITM2, IFITM3, IGFBP1, IGFBP5, IKZF1, IMPA2, INSIG1, IPO13, ITGA6,
ITGB4, JPT1, KCNJ2, KCTD12, KLHL24, KRT14, KRT16, KRT17, KRT6A, KRT6B, KRT7, KYNU, LAMB1, LCN2, LEF1, LGALS1, LGALS3, LITAF, LOX, LSS, LYZ, MAGEA3, MAGEA6, MARCKSL1, MFAP5,
MFSD12, MMP12, MMP3, MUC5B, NDRG1, NEU1, NGFR, NMU, NNMT, NRN1, NUP85, NUPR1, OPN3, OSBPL3, P4HA1, PACSIN3, PDGFD, PDGFRA, PDZK1IP1, PEG10, PEG3, PERP, PFN2, PI3, PIP,
PIR, PITPNC1, PLIN3, PLSCR4, PLXNC1, PMP22, POU2AF1, PPP1R3C, PRKD3, PRUNE2, PSMB9, RARRES1, REG1A, REG1B, RELN, RGS13, RGS2, RPS27L, RRAS2, RYR1, S100A6, S100A7, S100A8, S100A9, SAV1,
SCD, SCPEP1, SEL1L3, SEMA3B, SERPINE2, SERPINF1, SESN1, SGK1, SIK1, SLC16A6, SLC38A1, SLC7A11, SLC9D1, SLCO4A1, SMURF2, SNAI2, SOAT1, SOCS1, SPON2, SPRR1B, SRGN, SRPX, STATH, SWAP70, TBC1D4,
TFF1, TFF3, TGIF1, THAP11, TJP2, TM4SF1, TMC5, TMEM123, TMT1A, TNFRSF11B, TRIM29, TSC22D3, TSPAN8, TTN, TWF2, VAMP1, VNN1, WBP2, WIPI1, ZBTB38, ZNF106, ZNF423, ZNF91
